Organism: Homo sapiens
Source: Enrichr library Disease Perturbations from GEO
Set type: genes differentially expressed in disease samples or models against controls
Resource: http://www.ncbi.nlm.nih.gov/geo/

Up-regulated or higher (254):
ABCC2, ACO2, ACTB, ACTN4, ADRM1, AIFM1, AKR1B1, AKR1B10, AKR1C1, AKR1C2, ALDH3A1, ALDOA, ANXA2, ANXA8, AP2M1, AP2S1, APEX1, APRT, ARF1, ARHGAP1, ARL2, ARPC4, ATP5F1D, ATP5MJ, ATP6V0C,
BANF1, BCAP31, BSG, CALM2, CAPN2, CAPNS1, CCL2, CCN1, CCN2, CCND3, CCT2, CCT3, CCT7, CD151, CD81, CDC25B, CDC42BPB, CDK5RAP3, CFL1, CLPTM1, COMT, COPE, CORO1C, COX6A1, COX6C,
COX8A, CRIP1, CST3, CTPS1, CTSD, CYBA, DDOST, DDX1, DDX10, DDX21, DDX39B, DIABLO, DKK1, DUSP5, E2F4, EEF1A1, EEF1A2, EIF3I, EIF3K, EIF4H, EIF6, EMP3, ENO1, EPHX1, EXOSC5,
FADS2, FDFT1, FKBP4, FLNA, FPGS, FXYD5, GAA, GAPDH, GARS1, GNB2, GNG5, GPAA1, GSR, GSTP1, GTF2A2, H1-0, H1-10, HEXA, HGS, HLA-B, HSPB1, HYOU1, ID1, ID3, IER2,
IFITM2, IFITM3, ISG15, ITPA, JPT1, JUP, KDELR1, KRT7, KRT8, KRT81, KYNU, LASP1, LDHA, LGALS3BP, LMNA, LOXL2, LSM4, MAP2K2, MBOAT7, MDH2, MGAT4B, MGST3, MIF, MRPL12, MRPL23,
MRPS12, MSRB1, MT1H, MTHFD2, MTX1, NAPA, NDUFA1, NDUFB2, NDUFB4, NDUFC1, NDUFC2, NME4, NNMT, NUCB1, OAS3, OGDH, OPHN1, P4HB, PACSIN2, PEA15, PFDN5, PGD, PHB1, PKM, PLAUR,
PLP2, PLPP2, PLSCR1, PMPCB, POLD4, POLR2E, PPP1CA, PRDX1, PRMT1, PRPF8, PSAP, PSAT1, PSMA1, PSMB7, PSMC3, PSMC4, PSMD4, PSME1, PTBP1, PYGB, RAB5C, RABAC1, RAD23A, RHOC, RHOD,
RND3, RNH1, RPL10A, RPL11, RPL12, RPL13, RPL18AP3, RPL22, RPL23A, RPL24, RPL27, RPL30, RPL32, RPL36A, RPL37A, RPL5, RPL7, RPL7A, RPL9, RPS10, RPS14, RPS15, RPS16, RPS17, RPS18,
RPS19, RPS29, RPS3, RPS5, RPS6, RPS7, RPS8, S100A10, S100A6, SEC61A1, SEC61G, SELENOT, SEM1, SERPINE1, SFN, SGK1, SLC38A2, SLC3A2, SLC7A5, SNRNP70, SNRPB, SNRPF, SNRPN, SQSTM1, SRC,
SREBF1, SRM, SSR4, SYNGR2, TAGLN2, TGFB1, TGM2, TIMM17B, TIMP1, TLE5, TMSB10, TNFAIP2, TNFRSF12A, TP53I3, TRIB3, TRIM28, TSPAN4, TSPO, TUBB4B, TUBGCP2, TUFM, U2AF1, UBE2M, UBE2S, UQCR10,
UQCRQ, VCP, VPS28, ZNF207

Down-regulated or lower (346):
TJP1, NUCKS1, TXNRD1, VAPA, RARRES1, CSTF3, RHOA, TRA2B, DEK, VIM, NDUFB5, PON2, SEPTIN9, NPTN, RAB5IF, NQO1, YBX1, C3, PCBP2, SPP1, HNRNPH1, STRAP, SEC31A, GOLGA7, NOMO2,
HSPA9, CTSL, UBB, TUBB3, JTB, PPIA, SNRPA1, RPL15, LAPTM4A, CUL3, ATP5MC2, PPP1CC, PABPC1, TOB1, ATP5PO, RPL35, BTF3, FA2H, WARS1, NCKAP1, XPO1, COPB1, MYOF, HDAC2, ACLY,
DDX3X, ME1, CLTA, CHP1, SLC20A1, DYNLL1, SDHB, ALCAM, TPT1, ACACA, MAPRE1, SIK1, ME2, GTF3A, ANXA7, MANF, SLC12A2, RPL21, HSPA1B, PMP22, TPP1, NPC2, PARK7, LITAF, EPAS1,
HNRNPDL, RPL18, TGFBR2, CTSB, FAT1, SSR2, TSC22D1, EIF3H, NPM1, CRYZ, ATP6AP2, MID1, KPNA2, TCEA1, EIF3E, MRPL33, LIPA, DNAJC7, TXNL1, EIF3F, H2AZ1, UQCRFS1, PDIA6, DSG2, KLHDC2,
SET, CREG1, SFPQ, ITM2B, TXNL4A, PGAM1, COX6B1, BAG3, HTATIP2, TNPO1, NARS1, LOC100507328, MSRB2, CTNNB1, RPS25, MORF4L1, NDUFS6, NFKBIA, EIF4G2, DSTN, H3P6, HEXB, G3BP2, RPL19, LOC399491,
CHPT1, SLC7A11, UBA2, BASP1, SRPRA, FNTA, IK, RPL36, HSP90B1, COTL1, IMMT, WSB2, GOLPH3, PABPC3, RPL41, HSP90AA1, GCLM, CPS1, UBE2E1, ATP2A2, NCOR2, CD55, PPP2CB, MAT2B, RAB8A,
RTN3, HEBP2, EIF3A, SMS, VCL, NME1-NME2, HLA-A, TUBB, S100A11, RAB6A, EEF1B2, CLIC1, ASPH, YWHAE, HSPH1, RPLP2, ZNF146, ELOVL5, RTN4, TSNAX, RACK1, RPL27A, PRNP, STARD7, MSMO1,
SERP1, HNRNPA2B1, RPS12, SRPRB, RBCK1, HK1, ZFAND6, CEBPB, ACTG1, RPL34, CMPK1, ATF4, CUTA, RPS23, PNMA1, DPYSL2, AHCYL1, LCN2, COX4I1, HNRNPC, PTMA, STAT3, GSTO1, GHITM, SLC25A5,
RAD23B, NGRN, RCN1, BEX3, RPL37, CYCS, LAMTOR5, DNAJB1, CCT6A, SMC4, G3BP1, NRCAM, HADHB, SON, TYMS, ANXA4, CHMP2A, YBX3, TUBA1A, TOP2A, HPGD, HIF1A, FKBP1A, KIF5B, GNG10,
CHCHD2, ZFAND5, AP3S1, EMC8, NOP53, RPS26, UBE2A, ERP29, RPS21, GTF2IP1, CEBPD, RPL4, HMGN1, RPL39, RAB1A, HDGF, GOT1, HSD17B11, RBBP7, TIMM10, LYPLA1, SKP1, SNRPD2, LDLR, PSMA5,
PPA1, GABARAP, MGAT2, DDX17, CLTC, DNAJA1, RPL28, DPM1, DDX24, ADGRG1, RPS15A, NRDC, HSPA8, MORF4L2, ATP5MC3, TPI1, ATP5F1E, TGFBI, CBX1, TSPAN3, CYP1B1, H2BC12L, OPN3, NDUFB11, ETF1,
VTI1B, SLC25A3, COX5A, ALDH2, PTP4A2, CDK2AP1, TALDO1, LAMP1, PCNP, ASAH1, HINT1, CNIH1, HNRNPD, TAF10, BIRC2, SARAF, PRKAR1A, NDUFAB1, EIF1, SOD1, CCNI, C1QBP, TPM1, CAST, CTBP2,
NDUFA8, ABCC1, FTH1, DNAJC12, H2AZ2, UGDH, SEL1L, PPIF, NDUFS5, MBD2, VDAC3, AKR1C3, LGALS3, TMEM147, ATP1B3, SRP9, RPS24, CA12, IGFBP3, PPIB, CSTB, PRR13, RPL17, STK24, RPLP0,
MACF1, RACGAP1, CPD, SEPTIN2, PERP, AURKA, AGR2, RPS13, VCAN, ZNF706, CANX, TXN, ITPRID2, EIF4A2, BRD8, CKS2, MYL12B, TMED3, SMC1A, TPBG, SQOR

Set: Lung Injury C0273115 human GSE1541 sample 67
Study: GSE1541
